CRCGN015_MCF10A.TP53.M_24H:N24
Homo sapiens, Harmonizome dataset Carcinogenome Chemical Perturbation Carcinogenicity Signatures

phenylephrine 11.31 um perturbation at 24 h in MCF10A.TP53.M (Carcinogenome)

Set type: small molecule perturbation
Association: gene-small molecule perturbation associations by differential expression of gene following small molecule perturbation
Measurement: gene expression by L1000 assay

Increased expression (27):
SLC5A6, TSEN2, LGMN, RALA, GSTZ1, COL4A5, CCNF, STEAP4, CGRRF1, PSMD10, ABL1, FRS2, ITPR1, ZNF23, SSBP3, SGMS1, FAM193B, PRR15L, P4HA1, CSAD, NVL, SLC44A4, HOXB13, PSPH, WLS,
ENOPH1, ZNF780A

Decreased expression (29):
- HMGCS1 (3-hydroxy-3-methylglutaryl-CoA synthase 1)
- MSMO1 (methylsterol monooxygenase 1)
- CCNB1 (cyclin B1)
- LYPLA1 (lysophospholipase 1)
- NGRN (neugrin, neurite outgrowth associated)
- CD320 (CD320 molecule)
- TCTA (T cell leukemia translocation altered)
- RPS5 (ribosomal protein S5)
- ISOC1 (isochorismatase domain containing 1)
- TOR1A (torsin family 1 member A)
- ACAA1 (acetyl-CoA acyltransferase 1)
- NLRP4 (NLR family pyrin domain containing 4)
- ERVMER34-1 (endogenous retrovirus group MER34 member 1, envelope)
- NUP155 (nucleoporin 155)
- WDR70 (WD repeat domain 70)
- RAMP3 (receptor activity modifying protein 3)
- S1PR1 (sphingosine-1-phosphate receptor 1)
- VWF (von Willebrand factor)
- VPS28 (VPS28 subunit of ESCRT-I)
- PPP2R3C (protein phosphatase 2 regulatory subunit B''gamma)
- CBR3 (carbonyl reductase 3)
- KCTD11 (potassium channel tetramerization domain containing 11)
- SQLE (squalene epoxidase)
- LHX6 (LIM homeobox 6)
- LOC114841035 (uncharacterized LOC114841035)
- SART1 (spliceosome associated factor 1, recruiter of U4/U6.U5 tri-snRNP)
- PAIP1 (poly(A) binding protein interacting protein 1)
- TMEM222 (transmembrane protein 222)
- LYPLA1-TCEA1 (LYPLA1-TCEA1 readthrough)
